Organism: Homo sapiens
Source: Harmonizome dataset Carcinogenome Chemical Perturbation Carcinogenicity Signatures
Set type: small molecule perturbation
Association: gene-small molecule perturbation associations by differential expression of gene following small molecule perturbation
Measurement: gene expression by L1000 assay

Increased expression (31):
ST3GAL5 ABHD4 PTGS2 ADO ACAA1 GFOD1 DTX2 GPC1 AGR2 FYN SPDEF INTS3 FIS1 NCOA6 POMK MEX3C VAPB SDHAF1 ACOT8 TGFBR1 ACP6 GNB1L STEAP3 NRBF2 KLRC3
AKAP8 GALNT2 CFAP20 SPRY2 PACSIN3 PABPC3

Decreased expression (46):
- DNAJA3 (DnaJ heat shock protein family (Hsp40) member A3)
- MRPS2 (mitochondrial ribosomal protein S2)
- UFM1 (ubiquitin fold modifier 1)
- LAP3 (leucine aminopeptidase 3)
- NPDC1 (neural proliferation, differentiation and control 1)
- TUBB6 (tubulin beta 6 class V)
- MT2A (metallothionein 2A)
- GDF15 (growth differentiation factor 15)
- S100A8 (S100 calcium binding protein A8)
- BASP1 (brain abundant membrane attached signal protein 1)
- MTFR1 (mitochondrial fission regulator 1)
- PFN1 (profilin 1)
- PPP1R26 (protein phosphatase 1 regulatory subunit 26)
- TRIB3 (tribbles pseudokinase 3)
- MT1X (metallothionein 1X)
- PAEP (progestagen associated endometrial protein)
- KRT14 (keratin 14)
- HS2ST1 (heparan sulfate 2-O-sulfotransferase 1)
- PPIC (peptidylprolyl isomerase C)
- ARID4B (AT-rich interaction domain 4B)
- ABCF3 (ATP binding cassette subfamily F member 3)
- MED15 (mediator complex subunit 15)
- MGRN1 (mahogunin ring finger 1)
- NEDD4 (NEDD4 E3 ubiquitin protein ligase)
- DUSP14 (dual specificity phosphatase 14)
- WASHC4 (WASH complex subunit 4)
- PAM16 (presequence translocase associated motor 16)
- FOS (Fos proto-oncogene, AP-1 transcription factor subunit)
- HAUS3 (HAUS augmin like complex subunit 3)
- LRRC40 (leucine rich repeat containing 40)
- ACAP2 (ArfGAP with coiled-coil, ankyrin repeat and PH domains 2)
- EMID1 (EMI domain containing 1)
- KANK1 (KN motif and ankyrin repeat domains 1)
- MRPS31 (mitochondrial ribosomal protein S31)
- OBP2B (odorant binding protein 2B)
- CD2AP (CD2 associated protein)
- DENND4B (DENN domain containing 4B)
- ENPEP (glutamyl aminopeptidase)
- BCL2L13 (BCL2 like 13)
- PLA2G12A (phospholipase A2 group XIIA)
- FAM193A (family with sequence similarity 193 member A)
- OBP2A (odorant binding protein 2A)
- TSC1 (TSC complex subunit 1)
- CCNJ (cyclin J)
- PTCD2 (pentatricopeptide repeat domain 2)
- SOX9 (SRY-box transcription factor 9)

Gene list: CRCGN017_MCF10A.WT.HP_24H:M10
styrene 98.8 um perturbation at 24 h in MCF10A.WT.HP (Carcinogenome)
